RJC-00245SC
Homo sapiens, Enrichr library LINCS L1000 Chem Pert Consensus Sigs

Set type: genes differentially expressed after treatment with a drug or compound
Resource: https://maayanlab.cloud/sigcom-lincs/#/Download

Up-regulated or higher (238):
PCK2 PLAUR GABRP CREB5 NFKBIA SHB MX1 GATA6 CYB5R2 VEGFC RFTN1 BBX MMP3 CXCL8 CXCL1 NFKB1 TLK2 ATP8B1 ARMCX2 P2RX5 MT1M MMP1 DDX21 CEMIP HMOX1
RELB RND3 MAFG TESC PLK2 ARMCX1 TNFRSF10B TPBG TNFRSF11B IFRD1 VEGFA CHIC2 NR4A2 MX2 ATF3 GEM ELF5 MT1E AZGP1 MYC WFDC2 KLF9 PEG3 LIF MAMLD1
MTHFD2 TJP2 SCG5 ZFP36 CDK17 SCGB1D2 ALCAM MT1G FST STC2 CREB3L2 AMOTL2 NFIL3 ASNS CLDN3 TGIF1 DDX42 FIS1 UGCG SOX9 G0S2 ADAM12 CSF2 TNFRSF12A MAFF
CXCL6 BMP6 ETS1 CYBA AGO2 SH3GLB1 ARHGEF2 NT5E RGS16 TFF3 ZNF721 BMP2 CXCL2 MYL4 NR4A1 CCN2 MT1HL1 ZHX2 SYNJ2 XPOT RPL26 BIRC3 SLC3A2 TFF1 MLPH
TNFAIP6 KCNJ2 EPS8 F3 ANXA3 GDF15 MAN2A1 ATP2B1 PMAIP1 TSC22D3 DDIT4 SWAP70 FOSB CSNK1E SQSTM1 EIF5 RIPK2 ENO3 EGR1 BEX3 SPRY2 SPATS2L DLK1 SFRP1 IRF1
SLC7A11 MUC16 CCL20 TSC22D1 DDIT3 LAMP5 SLC19A2 NAV2 PPP1R15A CAPN6 CHAC1 SCUBE2 TNIP1 LARP6 SLC1A5 FOSL1 JUN FUT8 KCNN4 CX3CL1 AMPD3 KRT23 PROM1 PTX3 GADD45A
LMCD1 CAPG WSB1 SCD5 DOK5 DUSP6 APBB2 SMURF2 MMP7 IL11 ZDHHC6 EIF1 OPHN1 GAB2 DDAH1 GFPT1 SIK1 SLC38A1 CXCL3 ZNF160 LCN2 MBP RTN2 MUC5AC TM4SF1
GPX7 ARMCX3 FOXO3 MT1H KLF6 SH3YL1 MAST4 PTGS2 IFI27 CRYBG3 ERP29 TTN BTG1 GADD45B COL9A2 GAS6 TGFBR3 P4HTM SERPINE1 ATF4 TRIB1 PLPP2 ENPP1 CRABP1 RYBP
NPDC1 CD55 ISG20 AP2B1 SLCO4A1 DNMBP EEIG1 DUSP5 FOLR1 IL6 ZBTB10 XBP1 MT1F SLC6A14 RABGGTB PHGDH ZBTB38 SCGB2A1 CBLB CDV3 WDTC1 POU2AF1 DNAJB9 BCL2A1 AQP5
HAUS2 TRIM8 GRB10 CKM WAC HBEGF HERPUD1 CEBPG OXA1L IL6ST PHLDA1 CBS MSLN

Down-regulated or lower (247):
ABCG2, ACACA, ACOT7, ACSF2, ACTA2, ACTG2, ADA, ADAM22, ADH1B, AEBP1, AHNAK2, AKAP7, AKR1B10, ALDH1A1, ALDOA, ANGPT1, APLP2, AQP3, ARHGEF3, ARL6IP1, ARRB2, ASPM, ATP6V0E2, B4GAT1, BCHE,
BCL11B, BIRC5, BMI1, BRINP3, BZW2, C1QA, C1QB, C1R, C3AR1, CALD1, CAPZB, CASP8, CCN3, CCNA2, CCNF, CD14, CD163, CD99, CDC25A, CDH1, CDH10, CDK1, CDKN3, CENPF, CES2,
CETN2, CFD, CKAP2, CLCA2, CLIC3, CNN1, COL5A2, COLEC12, CP, CROT, CRYBG1, CSRP1, CSTA, CTNNA2, CYBB, CYP3A5, DBI, DEGS1, DHRS11, DLD, DLGAP5, DMXL2, DSTN, EBP, EDNRB,
EFEMP1, EGLN3, EPHA3, F13A1, FABP5, FABP7, FADS2, FASTKD5, FBLN1, FGF13, FGFR3, FHL1, FYB1, GALNT2, GDE1, GGH, GIMAP4, GINS1, GJA1, GLDC, GLUL, GM2A, GNPTAB, GPD1L, GSTA4,
HEPH, HIC2, HMGCR, HMGCS1, HOPX, HOXB7, HSD11B1, HSPA2, ID3, IDH1, IFI30, IGSF3, IMPA2, ITGA8, ITGB2, JPT1, KANK2, KIF18B, KIF20A, KRT13, KRT5, KRT6A, LARS2, LBR, LEF1,
LEPROTL1, LMOD1, LPCAT1, LTBP1, LY6D, LYPD1, MAFB, MAGEA12, MAGEA3, MAGEA6, MAOA, MARCKSL1, MAVS, MCOLN1, MEIS1, MREG, MRPS14, MS4A4A, MS4A6A, MSMO1, MSRB1, NDRG3, NELL2, NETO2, NLGN4X,
NLRP2, NMU, NPL, NQO2, NR2F1, NRN1, NSDHL, NSG1, NT5DC2, NUDT11, NUSAP1, NUTF2, OPN3, PCOLCE2, PERP, PI3, PLA2G2A, PLCB3, PLK1, PLN, PLPP1, PLPPR4, POLE2, POP5, PPL,
PRAME, PRC1, PRKAR2B, PRKCA, PRKCB, PSMD10, PSMD3, QPCT, RACGAP1, RARRES1, REEP1, RNASE6, RNF128, ROBO1, RPS4Y1, RRM2, RTN1, RTN3, S100A10, S100A7, S100A8, S100A9, SAMM50, SC5D, SELENOT,
SEMA3F, SERPING1, SKP2, SLC1A1, SLC25A1, SLC25A14, SLC2A5, SLC9A6, SLCO2B1, SMIM8, SNRK, SNRNP25, SNX10, SORBS1, SORL1, SPARCL1, SPCS1, SPINK2, SPINK5, SPRR1B, SPTSSA, SQLE, SRI, STMN1, SUB1,
SYBU, SYNGR3, SYNM, TARDBP, TLR4, TM7SF2, TMEM100, TMEM14A, TMEM164, TMX4, TPST2, TRAPPC3, TRIB2, TSFM, TSPAN7, TUBA4A, TUBB, TUBB2A, UBE2N, VAMP5, VSIG4, VSNL1
